Organism: Homo sapiens
Source: CM4AI KOLF21J CRISPRi Gene Perturbation Atlas, Harmonizome

Up-regulated genes (259):
ABCA13, ABCD2, ACTL8, ADAM2, ADAM29, ADAM33, ADGRA1, ADH1A, ADTRP, AGR3, AIFM3, ANKRD66, ANXA13, ASB15, ASCC1, AVEN, BFSP2, BIRC3, BNC1, BTBD19, BTG4, C4orf33, CABLES1, CACFD1, CALR3,
CBLL1, CCDC83, CCER2, CCL27, CCL5, CD33, CD34, CD99L2, CDKN2C, CDS2, CENPC, CHI3L2, CHRNA10, CHRNA6, CIMAP2, CLCNKB, CLDN14, CLDN23, CLDN4, CLEC18A, CORO6, CPLANE2, CSTL1, CTXN3, CUL9,
CXCL2, DAZAP1, DBX2, DENND5A, DESI1, DKK1, DLX6, DNAH11, DNHD1, DRD4, DUOX2, DUSP13B, EMC9, EPCIP, EPS8L1, ESPNL, EZHIP, FAM181B, FAM209A, FAM246C, FBXL8, FHIT, FOXD1, FOXN4, FPR1,
GBP6, GCA, GFI1B, GGN, GOLGA6B, GOLGA8S, GPR6, GRXCR2, GSG1L2, GSTA1, H2AJ, HAO2, HAP1, HBA1, HGD, HIC1, HLA-DOA, HLA-DQB1, HMGB4, HPS4, IDUA, IFIT1B, IFITM5, IL27, IL2RB,
IRX4, ISL2, ITGAX, ITPKA, IYD, KASH5, KCNK4, KCNT2, KCNV1, KL, KLRF1, LAMB3, LBHD1, LCNL1, LDHA, LGALS7B, LMOD3, LTBP2, LVRN, LYRM1, MATCAP1, MC1R, MCHR1, MEIOC, MINDY4B,
MLANA, MMD, MMP10, MORN5, MOS, MRRF, MS4A4A, MSC, MTA3, MYLK2, MYOCD, NAT16, NKX6-1, NLRP10, NLRP6, NOTCH2NLB, NR1I2, NTN5, NUTM2A, NUTM2D, NXPH4, ODAD1, OLFML1, OMG, OPN4,
OPRK1, OR2AT4, OSBPL6, OSBPL9, PAG1, PALMD, PARP14, PARS2, PCDHB10, PCDHGA12, PDE5A, PEAK3, PIAS2, PIK3R6, PITX2, PLA2G4E, PLCD4, PLET1, PLN, POU3F2, PPP1R3A, PPP1R3G, PRB2, PRDM13, PROKR2,
PSD2, PSMD12, PTTG2, RAPGEF3, RBM20, RFPL2, RGS4, RNASE11, RNF212B, RRAGB, RSPH4A, RTL9, S100A2, SELENOV, SEPTIN14, SERPINB3, SFTA2, SIAE, SKAP2, SLC12A3, SLC1A2, SLC25A2, SLC25A33, SLC30A4, SLC38A12,
SLC39A12, SLC4A9, SLC51B, SLC60A2, SLCO2A1, SLX1A, SMYD1, SPI1, SPN, SPNS3, SQOR, SRL, ST6GALNAC2, STKLD1, SV2C, TAF13, TAS2R9, TBC1D7-LOC100130357, TBX21, TECRL, TEX48, TFEC, TGM5, TLE6, TLK1,
TM4SF5, TMEM175, TMEM255A, TMEM39A, TMEM82, TMPRSS4, TNFRSF14, TNFRSF9, TNIP3, TNKS2, TP63, TRHR, TRPC3, TRPC7, TRPV1, TRPV3, TSSK4, UBA1, ULBP3, UMOD, USP14, VAV1, VSTM1, VWA8, WFDC6,
XPC, ZAN, ZC3H11D, ZEB1, ZMYND10, ZMYND12, ZNF500, ZNF615, ZNF835

Silenced gene: PARP11
